Set: LJP005 SKBR3 3H-buparlisib-10
Species: Homo sapiens
Database: Enrichr library LINCS L1000 Chem Pert
Set type: genes differentially expressed after treatment with a drug or compound
Resource: https://clue.io/

Up-regulated or higher (56):
- ACSL3 (acyl-CoA synthetase long chain family member 3)
- AKAP9 (A-kinase anchoring protein 9)
- ARL6IP5 (ARF like GTPase 6 interacting protein 5)
- ATF3 (activating transcription factor 3)
- CDKN1B (cyclin dependent kinase inhibitor 1B)
- CLCN3 (Cl-/H+ antiporter 3)
- CSGALNACT1 (chondroitin sulfate N-acetylgalactosaminyltransferase 1)
- DEPP1 (DEPP autophagy regulator 1)
- DNAJC12 (DnaJ heat shock protein family (Hsp40) member C12)
- DUSP1 (dual specificity phosphatase 1)
- FOXO3 (forkhead box O3)
- GARRE1 (granule associated Rac and RHOG effector 1)
- GCC2 (GRIP and coiled-coil domain containing 2)
- GMPR (guanosine monophosphate reductase)
- GRAMD1C (GRAM domain containing 1C)
- GRB7 (growth factor receptor bound protein 7)
- GULP1 (GULP PTB domain containing engulfment adaptor 1)
- HBP1 (HMG-box transcription factor 1)
- HERPUD1 (homocysteine inducible ER protein with ubiquitin like domain 1)
- HLA-DQA1 (major histocompatibility complex, class II, DQ alpha 1)
- HMGB2 (high mobility group box 2)
- HPCAL1 (hippocalcin like 1)
- IGF1 (insulin like growth factor 1)
- IGL (immunoglobulin lambda locus)
- JUN (Jun proto-oncogene, AP-1 transcription factor subunit)
- LXN (latexin)
- MS4A1 (membrane spanning 4-domains A1)
- MT2A (metallothionein 2A)
- MYLIP (myosin regulatory light chain interacting protein)
- NEDD9 (neural precursor cell expressed, developmentally down-regulated 9)
- NPC1 (NPC intracellular cholesterol transporter 1)
- OPN3 (opsin 3)
- PAPSS2 (3'-phosphoadenosine 5'-phosphosulfate synthase 2)
- PDCD4 (programmed cell death 4)
- PFKM (phosphofructokinase, muscle)
- PLAT (plasminogen activator, tissue type)
- PSAP (prosaposin)
- PTGS1 (prostaglandin-endoperoxide synthase 1)
- RAC2 (Rac family small GTPase 2)
- RAI14 (retinoic acid induced 14)
- RNMT (RNA guanine-7 methyltransferase)
- SAT1 (spermidine/spermine N1-acetyltransferase 1)
- SATB1 (SATB homeobox 1)
- SIDT2 (SID1 transmembrane family member 2)
- SLC5A3 (solute carrier family 5 member 3)
- SPARC (secreted protein acidic and cysteine rich)
- SRGN (serglycin)
- SSBP2 (single stranded DNA binding protein 2)
- TBC1D4 (TBC1 domain family member 4)
- TBC1D9 (TBC1 domain family member 9)
- TFPI (tissue factor pathway inhibitor)
- TGOLN2 (trans-golgi network protein 2)
- TNFSF10 (TNF superfamily member 10)
- TSC22D1 (TSC22 domain family member 1)
- TXNIP (thioredoxin interacting protein)
- XIST (X inactive specific transcript)

Down-regulated or lower (68):
- AKIRIN1 (akirin 1)
- ASPN (asporin)
- ATP2A2 (ATPase sarcoplasmic/endoplasmic reticulum Ca2+ transporting 2)
- CALB1 (calbindin 1)
- CCND1 (cyclin D1)
- CDC25A (cell division cycle 25A)
- CEACAM5 (CEA cell adhesion molecule 5)
- CEACAM6 (CEA cell adhesion molecule 6)
- CH25H (cholesterol 25-hydroxylase)
- CP (ceruloplasmin)
- CRK (CRK proto-oncogene, adaptor protein)
- CTSG (cathepsin G)
- CTSH (cathepsin H)
- CXCL8 (C-X-C motif chemokine ligand 8)
- DEFA4 (defensin alpha 4)
- F13A1 (coagulation factor XIII A chain)
- FABP5 (fatty acid binding protein 5)
- FCER1A (Fc epsilon receptor Ia)
- FGFR3 (fibroblast growth factor receptor 3)
- FRZB (frizzled related protein)
- FST (follistatin)
- GATAD2A (GATA zinc finger domain containing 2A)
- GATM (glycine amidinotransferase)
- HMGB3 (high mobility group box 3)
- IDI1 (isopentenyl-diphosphate delta isomerase 1)
- IGFBP4 (insulin like growth factor binding protein 4)
- IGHM (immunoglobulin heavy constant mu)
- IGKV1-5 (immunoglobulin kappa variable 1-5)
- IL1R2 (interleukin 1 receptor type 2)
- ITM2A (integral membrane protein 2A)
- JAG1 (jagged canonical Notch ligand 1)
- KRT8 (keratin 8)
- LCN2 (lipocalin 2)
- LYN (LYN proto-oncogene, Src family tyrosine kinase)
- MARCKSL1 (MARCKS like 1)
- MAT2A (methionine adenosyltransferase 2A)
- MMP9 (matrix metallopeptidase 9)
- MXRA7 (matrix remodeling associated 7)
- OLFM4 (olfactomedin 4)
- PCCB (propionyl-CoA carboxylase subunit beta)
- PHYH (phytanoyl-CoA 2-hydroxylase)
- PLXNC1 (plexin C1)
- PRKCB (protein kinase C beta)
- PRSS2 (serine protease 2)
- RCAN2 (regulator of calcineurin 2)
- RPS4Y1 (ribosomal protein S4 Y-linked 1)
- S100A2 (S100 calcium binding protein A2)
- SERPINA1 (serpin family A member 1)
- SERPINB5 (serpin family B member 5)
- SLA (Src like adaptor)
- SLC1A3 (solute carrier family 1 member 3)
- SLC4A4 (solute carrier family 4 member 4)
- SNAP25 (synaptosome associated protein 25)
- SPINK1 (serine peptidase inhibitor Kazal type 1)
- SPP1 (secreted phosphoprotein 1)
- STEAP1 (STEAP family member 1)
- TCN1 (transcobalamin 1)
- TESC (tescalcin)
- TF (transferrin)
- TFF1 (trefoil factor 1)
- TFF3 (trefoil factor 3)
- THBS2 (thrombospondin 2)
- THBS4 (thrombospondin 4)
- THY1 (Thy-1 cell surface antigen)
- TIGAR (TP53 induced glycolysis regulatory phosphatase)
- TM4SF4 (transmembrane 4 L six family member 4)
- TPBG (trophoblast glycoprotein)
- TSPYL5 (TSPY like 5)
